Set: CPC001 HA1E 6H-sch 58261-10.0
Species: Homo sapiens
Database: Enrichr library LINCS L1000 Chem Pert
Set type: genes differentially expressed after treatment with a drug or compound
Resource: https://clue.io/

Up-regulated or higher (75):
AAK1 AASS ABCA6 ADAMTS8 ALDH7A1 ALG12 ANAPC5 APMAP ATP6V0A1 BRD3OS CALU CBFA2T2 CBLL1 CCND2 CEP76 COCH COPS8 CTF1 CYP2E1 DCAF11 DHX38 DTNA ECPAS ENPP1 FBLN2
FERMT2 GAPDH HAVCR1 HLA-DRA IDUA IGFALS IGHM IL1RN IRF5 ITCH ITPR1 JMJD7 KCND3 KIAA0319L KIF17 KLHL26 KLHL9 KRT31 LIMCH1 LIMK2 LRTM1 MAGI1 MAP2K2 MAPRE3 MARS1
MEIS3P1 MTMR7 MYCBP2 NBR1 NCR3 NOX4 NPEPL1 NPM1 NSUN6 OR7A5 PATJ PGGT1B POU3F2 PPOX REEP4 RPA1 RREB1 SIGLEC8 SPICE1 TM4SF1 TOR1AIP1 UCP3 YIPF1 YRDC ZXDB

Down-regulated or lower (56):
CSNK1A1, COL6A1, DOCK6, CD7, CEP83, PIN1, SIRT5, GNL3L, GNG11, PPP2R3C, NUP188, CEP85, PSMC6, IGL, ACSBG1, HESX1, FANCI, HHEX, CACNB1, GMIP, CPS1, CD69, DHRS2, TPGS2, CLDN7,
COL8A1, ITGA6, SYK, RFC2, DVL3, KXD1, WDR26, BLOC1S1, ATG3, CHKA, EIF2S2, DPYD, PVRIG, LYRM1, EVA1B, FASN, ITGA5, CYP1A1, CEACAM5, DDOST, CIB2, ATP6V0A2, EPB41L1, ATP6V0E1, ASMTL,
ATXN7L1, CNTNAP1, CPS1-IT1, DHDDS, BAHD1, ADCY2
